# GSE213588 10 V 7 TRAMETINIB HUMAN

Organism: Homo sapiens
Source: Enrichr library RummaGEO DrugPerturbations 2025
Set type: genes differentially expressed after treatment with a drug or compound
Resource: https://rummageo.com/

Up-regulated or higher (825):
LMAN2, AXL, ACSF2, AFF1, PFKP, FBXL7, UBE3B, DGKZ, PCNX2, FOXN3, STRADA, MUSK, RETREG1, LAMTOR5, EPN1, IRS1, IRX2, EFHD2, LHFPL6, TPRA1, CEP95, RCBTB1, DNAJC6, PLOD1, KCNAB2,
SLC6A8, RNF123, CYSTM1, HSPB1, KLF11, STAT6, TMED3, EYA4, ATP10A, BMF, GPRC5A, RPS13, MAVS, PRDX2, GSTM4, UBL5, IRF9, DENND5A, RNPEPL1, OTUD5, SMIM44, GPR157, SORD, EN2, ZNF749,
NQO2, AIFM2, CD68, USP19, KLC4, ARFGEF3, CAMTA1, TEX2, PRDM4, NPLOC4, PPP1R26, NKX6-1, FKBP8, NDUFS3, SLC25A19, NBEA, DPP9, SELPLG, ATP5MC2, TMEM129, ORAI3, CHFR, OAF, PNMA1, METTL23,
TGFB1, SERF2, EHD1, ADAMTS2, METRNL, ERBB2, MAN1B1, SDHAF2, SDHD, SMPD1, PM20D1, RNASEH1, COX6A1, SLC38A10, CS, PLXNC1, MUS81, ULBP2, UBXN1, MRPL23, CYP2R1, SLC6A15, PTPRH, VPS18, FAM131A,
FLYWCH1, PRPSAP1, RALGDS, CELF2, DUSP3, CHPF, LOC102724428, RPSA, MIF4GD, CDC42EP4, ACAA2, AHRR, ACOT2, PLBD2, IDH3A, AGO4, MRPS7, LGALS3BP, HLA-A, SEL1L3, ABR, ARMCX1, ANK3, ZNF561, RBM17,
ALKBH7, STARD3, PMM1, HECA, ELF4, TRPM1, GLTP, TTYH3, PACS2, S100A6, GORASP1, BSG, PRICKLE1, COMMD3, RBM6, KANK2, PNPLA2, LMTK1, TOLLIP, MRPS30, SBNO2, RNF103, TPGS1, DAGLB, CAVIN3,
FSTL3, TMEM138, BRSK1, CHURC1-FNTB, PBRM1, ZMIZ1, MYDGF, SEMA5A, SLC8B1, MATK, PEBP1, COX4I1, SELENOW, RGPD2, PPP4R1, SLC6A17, MAP3K12, INVS, MAF, SLC25A3, ARAP1, POLR2L, SLC45A3, ZNF71, ALDOC,
FAM20C, HOMER3, SLC27A4, RUNX1, DPP7, LDLRAP1, ATP6V0D1, ARHGEF7, POLDIP2, RTKN, DMXL2, EEIG1, TBC1D3D, AK1, STXBP1, F8A1, NECTIN2, KCNJ13, QARS1, CPNE7, ITGA7, ABHD6, TGFB1I1, CRMP1, MRAS,
APH1B, RPL23, BLVRB, YWHAH, CLEC16A, MXD4, ISOC2, FERMT2, CABLES1, EXOC7, PLA2G15, MFSD2A, PFKM, CRAT, DBI, GNAO1, ATP6V0E1, PLOD3, PITPNM3, CNPPD1, RTL8A, WDR47, VPS72, COX7A2, FOLR3,
CAPN1, CTTNBP2, SLC22A15, AXIN2, SLC35E4, SOX4, CTSL, SLC35C1, PLEKHM2, SVIP, AGPAT2, MAD1L1, TOM1, HCN2, ITPKC, TLE5, MTURN, PAAF1, KIAA2013, RNF10, TYSND1, FUCA2, ABCA2, GPR85, MAPKAPK3,
FOXK1, TAX1BP3, MPC1, ZNF747, SPRING1, ADCY6, BCL7A, MTMR4, RAB33A, RPS6KA2, OLFML2A, PLAAT3, RAPGEF1, EPS8L2, LIMCH1, RPAIN, MIEN1, PFDN2, CD151, SHISA5, HEY2, KIAA0930, CAB39L, UBE2J2, MPV17,
EVC, EML1, MLLT6, STIM1, TMEM108, ATP6V0B, TPCN1, ADAMTSL5, PFKFB4, NDUFB5, TP53BP2, RNLS, TMEM94, TBC1D2, MGAT5B, EPHX1, PRKAG2, ACO2, NOL4L, CIC, ARAP3, ATL3, ROGDI, CACNA1E, WASF3,
EPAS1, TPPP, FYCO1, PPP2R5B, GOLGA1, TEAD2, SLC7A5, SLC15A4, ARHGEF10L, GLMP, RAB3IL1, TNFRSF12A, FOXO1, GTF3A, BANP, LIMK1, IKZF4, WBP2, GYS1, SATB2, NPTX2, ZNF528, SLC5A8, ZNF385A, CASKIN2,
RHOBTB1, SETD9, MAMLD1, ITGB1BP1, SCN1B, SPHK1, CTSD, INPPL1, THRA, MYLK, TRPM4, IFI27, MFSD11, RAB8B, UBAC1, SLC3A2, GNAI2, TSPAN10, CLSTN2, NCS1, COMTD1, AP2A2, MAP4, TPRN, PRKCSH,
ABCD1, IPO13, CYTH1, CTSB, LRIG3, CALCOCO1, GAK, ILKAP, SEC22C, EHD2, KIAA0319L, LMO4, VMA22, DAPK3, ATP2A2, IFITM3, ZBTB17, YIF1B, SOD2, TRMT61A, RAB7B, MSANTD3, CRLF1, B2M, CCDC92,
CTSZ, PLIN3, DNAJC14, MTCH2, PDCD6, VPS39, SORBS3, NCCRP1, GALNS, SLC25A11, SYT12, GRHPR, NLGN4Y, PEX16, RBPMS2, DDTL, SMAP1, SLC7A4, LRRC8A, GAA, SIPA1, KIFC3, EHD4, RIC8A, ACADS,
SAMD9, COL18A1, SLC7A11, PCBD1, SASH1, SLC4A2, STON2, BAIAP2, CSRNP2, FOSL2, THAP12, REPS1, CHCHD10, TSPO, NARS2, RASD2, PMEPA1, TTLL7, OXLD1, ATP6V0C, WDTC1, ATP6V1F, NFIL3, C1orf198, CNOT12,
GALNT2, DNASE2, SOX12, RABL6, COX7C, VWA1, MANF, ATP6V1G1, PHLDB2, FAM135A, SLC9D1, LYPD1, MPV17L2, NDUFA8, SMARCC2, SYNGR2, PLEKHM1, PINK1, KLF2, DRAP1, HCFC1R1, TRIM37, GABARAP, GALK1, SUN1,
KCTD2, ANXA6, ABL1, FAM53B, ARHGAP23, PEX39, SCO2, SEMA3B, PKIA, CORO1C, ETF1, SCYL1, GOLT1A, ITK, KIF3C, MTAP, RASSF1, SLC2A6, TP53I3, RHOB, SAP18, NPEPPS, RAB35, UNC13D, GUCY1A2,
NR1H2, TNFRSF19, KCTD18, B3GAT1, SIRT2, MFN2, S100A10, SDF2L1, PSMB3, TAC4, KIF21A, MTFR1L, KLHL21, KIF1C, CORO7-PAM16, NADK, PLCG2, PFKFB2, CCDC171, CAVIN1, ARMCX5, RAB20, RTN4R, PDIA3, ACTR1A,
ANAPC15, GSTK1, LRP10, GNPDA1, MRPL18, TIMP2, POU3F1, TMEM115, SLAMF9, CRIP2, PARP8, SH3BGRL3, TANGO2, COMMD3-BMI1, FANCF, SLC66A2, CLSTN1, MRPL41, NANOS3, MYO1E, TSPAN15, MKNK2, KRABD2, CYTH2, SNX3,
ANKRD9, NR2C1, CHST12, TPRG1L, STARD10, ZBED3, H3-3B, FAM193B, MVP, GAS2L1, PITRM1, YPEL4, HACL2, PKN1, HSD3B7, PITHD1, SH3RF2, TMEM51, PNPLA6, OGDH, SAP30BP, COG1, SPOCD1, SEPTIN9, TFAP2A,
PGM2L1, NCALD, CAPN3, GOLGA2, FAM177A1, CIITA, TEN1, CTDP1, EEPD1, SNAPIN, FBXL16, RSPH3, UNK, APOBEC3B, COA4, CTSA, ROBO1, BBC3, TMEM132A, PGBD5, MAPK8IP1, SLC25A23, AFTPH, YIPF3, CPT1A,
KCNH1, NRP1, ITGA5, MYL12B, HES4, ITPKB, HRAS, VAT1, GDPD5, NFIB, SSNA1, NGFR, CTIF, GOLGA3, C2CD3, INPP1, ACAA1, USP35, DVL1, LRRC39, PFN1, PHLPP1, SDF2, TSC22D3, PPP1R3F,
VWA8, PDCD6IP, ZMAT5, NRSN2, CHMP6, PAQR4, EXTL3, CYB561A3, NPC2, DCAF7, CRISPLD2, PIERCE1, TUBA1A, RAB4B, SNX15, CDIPT, CTNS, SDHA, SHB, MARCHF8, TP53INP2, PHETA1, INF2, DIP2C, MYRF,
ARMC7, RAB32, HSBP1L1, GIPC1, SUN2, PPIB, CA14, NAPSA, PBXIP1, MAFK, TBCB, RAB43, KRTAP5-11, MAP3K11, ASPA, SMARCD2, ALDH3B1, NPPC, DDA1, KCTD1, CTTN, VEPH1, RHOC, TM4SF1, LPIN1,
PERM1, HES6, JUN, KLF6, NAGLU, ERP29, KLF4, UVRAG, ENO2, KCNIP3, MDGA1, EHBP1L1, CHMP1A, SLC25A48, FBXW5, PCBP4, DKK2, MICOS13, LATS2, AP2A1, ESRRA, MBD4, HOOK2, C18orf32, POPDC3,
MTCL1, ATP5PD, MAN2B1, LARGE1, GADD45B, NHSL3, ANKRD13A, SDSL, ABCB5, CEND1, ZNF107, FAM81A, PPP6R1, FAM229B, NELFB, EMSY, NUMBL, UNC13B, CAPN2, SFXN3, FDX2, DUSP8, GSK3A, SEMA6A, SPECC1,
SLC12A6, MAP3K3, GPAT4, PARM1, TMEM167B, CTAG2, CDH2, OTUD7A, LRFN4, CD55, ZNF773, SORBS1, RASAL2, TINF2, CIB2, DAB2, DMPK, LY6K, LAMTOR1, TMC6, HYAL2, DOK4, SYNC, ABHD15, PTGES2,
TLE4, FURIN, SDF4, TAGLN2, AHCYL1, TIMMDC1, TEX264, JAG1, NPHP4, ST6GALNAC2, UPP1, DTNA, BTC, U2AF1L4, ADGRG1, TMEM54, KLF13, SATB1, OCA2, SH3PXD2B, IP6K2, MICU2, ECM1, IP6K1, ARF5,
PDK4, IFI27L2, ARPC1B, NHSL1, TRAK1, SOCS6, NDUFAF4, SDHB, GLYAT, FBH1, COBL, SERPINB8, ZNF804A, GFOD1, PDK2, TRIM69, MZT2A, CD99L2, CDK11A, ZNF83, HTATIP2, RABAC1, SMG7, MED15, FMNL3,
SLC38A7, JOSD2, GRN, TRADD, BAHD1, CDR2L, SLC37A2, WSB2, PARP3, TUBB3, GPC1, GAS6, C3orf18, ARL2, MELTF, UCN2, CCDC24, ANO8, CRACD, GRK4, MRPL34, WIPI1, TWF2, SLC25A20, BLVRA,
MRPL38, MTA2, PHACTR1, SCARB1, PRADC1, FGFR1, CHPT1, PAWR, SLC38A12, RAB5B, HSPB8, SNN, PLEKHG4, MON1B, GPR158, FGFR4, ZNF521, SLC45A2, RTL8C, MDP1, MBD1, CERS1, LGALS1, GBP7, ZBTB47

Down-regulated or lower (787):
AAR2, AARS2, ABCC5, ACP5, ACTN1, ADARB1, ADSL, AEBP1, AEN, AFAP1, AHCY, AKAP17A, AKR1A1, ALDH1A1, ALDH1A3, ALDH1B1, ALDH9A1, AMOTL2, ANGPT2, ANKS1A, ANO1, AP3M2, APOBEC3H, APOE, APRT,
ARHGAP19, ARHGAP39, ARHGDIB, ARHGEF2, ARHGEF4, ARL10, ARMC6, ARRB1, ARSD, ARVCF, ASB9, ASF1B, ASMTL, ASPNAT, ASRGL1, ATAD2, ATAD5, ATF5, ATN1, AURKB, B4GAT1, BACC1, BBS1, BCAN, BEX4,
BHLHE40, BRIP1, BRMS1L, BRPF3, BTG2, C10orf90, C11orf24, C12orf57, C1orf21, C21orf58, C2CD2, C8orf33, CACNA1H, CASP3, CAV1, CBR3, CBX6, CCDC134, CCDC137, CCDC85C, CCDC86, CCNA2, CCNB1, CCNF, CCSAP,
CD276, CD82, CD99, CDC20, CDC23, CDC25B, CDC42BPG, CDC45, CDC6, CDCA5, CDCA7, CDCA8, CDH15, CDHR1, CDK5R1, CDKN2C, CDPF1, CDT1, CEACAM1, CEMIP, CENPU, CEP170B, CEP78, CERT1, CFAP97,
CHCHD6, CHDH, CHEK1, CHL1, CHSY1, CKS1B, CLCN2, CLCN5, CLDN11, CLEC11A, CLIP3, CLSTN1, CLU, CNOT9, CNST, CNTNAP3C, COL15A1, COL22A1, COL6A1, COL6A2, COMMD7, COMT, COPS7A, COTL1, CPM,
CPNE1, CPOX, CSPG4, CSRP1, CTBP2, CTDSPL, CTNNBIP1, CTPS1, CTSF, CTSO, CYGB, CYP2S1, CYP4V2, CYTH3, CYTL1, DACT1, DAPK1, DCP2, DCTD, DCXR, DDR2, DDX19A, DDX47, DEPDC1B, DHRS13,
DIRAS1, DIS3L, DKC1, DLL3, DLX1, DMBX1, DNASE2B, DNM1L, DNMT3A, DNMT3B, DNPH1, DPYSL4, DRG2, DSN1, DTL, DTX3, DTX3L, DUS3L, DUSP4, DUSP6, DYSF, E2F1, EEIG2, EFHD1, EFR3B,
EHD3, EIF2S2, EIF3C, EIF5AL1, EMG1, EML2, ENC1, EPDR1, EPHB4, ERAP1, ERCC6L2, ERGIC1, ERI3, ESCO2, ETNK2, ETV1, ETV4, ETV5, EVA1A, EXO1, EXOSC2, EXOSC4, EXT1, EXTL1, EZH2,
F2R, FAH, FAM174B, FAM78B, FAM89A, FANCA, FANCD2, FANCE, FANCI, FAR2, FBL, FBLN1, FBLN2, FCGR2A, FHDC1, FIP1L1, FIRRM, FKBP10, FKBP4, FMNL2, FNDC4, FOSL1, FOXM1, FUS, FXYD5,
FZD6, FZR1, G3BP1, G3BP2, GAL3ST4, GAMT, GATAD2A, GCAT, GDF15, GINS1, GINS2, GINS4, GJB1, GMPR, GNAS, GNG12, GNG7, GOLGA7B, GOLT1B, GPAA1, GPAT3, GPATCH3, GPC4, GPR143, GPT2,
GPX4, GRAMD4, GRINA, GRK2, GRK5, GRK6, GSN, GTPBP1, GTSE1, H1-0, H2AX, H2AZ1, HADH, HAPLN1, HAUS5, HDAC3, HEY1, HGH1, HIP1R, HJURP, HLA-DMA, HLA-DRB4, HM13, HMG20B, HMGA1,
HMGB2, HMGCR, HMGN2, HMGXB3, HMMR, HNRNPAB, HOMER2, HOXB2, HOXB7, HR, HRH2, HSPA2, HTRA1, ICAM1, ICOSLG, ID1, ID3, IER5, IFNGR2, IGF2BP2, IGFBP3, IL1RAP, INPP4B, INPP5B, INPP5F,
INTS6L, IP6K3, IPO4, IPO5, IPO8, IQCJ-SCHIP1, IQGAP3, IRF2BPL, IRF4, ISYNA1, ITGA4, ITGB3, ITIH5, JADE2, JRK, KANK1, KIF15, KIF20B, KIF22, KIF26A, KIF2C, KIF7, KIFC1, KIRREL1, KLF10,
KLF9, KLHL42, KNTC1, LAMC3, LARS1, LAS1L, LBX1, LCP2, LDB3, LDLR, LEF1, LGI3, LIMK2, LMNB1, LOC102724023, LOC102724560, LOXL2, LOXL3, LOXL4, LPXN, LRATD2, LRIG1, LRP3, LRP5, LRP8,
LRRC45, LY6E, LYAR, LYSMD4, M6PR, MACROH2A1, MAFF, MAGOHB, MAML3, MAP1LC3A, MARCKSL1, MARS1, MBNL3, MBOAT1, MCAM, MCCC1, MCCC2, MCF2L, MCM3, MCM4, MCM7, MCMBP, MDC1, MDM2, MEF2A,
METTL9, MFGE8, MFSD12, MGAT5, MIA, MICB, MICOS10-NBL1, MIER2, MIMS2, MIURF, MKRN2, MLF2, MLLT1, MMAB, MMP16, MMS22L, MOK, MOXD1, MPG, MPP2, MREG, MRPL11, MRPL13, MRPL37, MRPL51,
MRPS18A, MRPS6, MTBP, MTMR1, MTSS1, MTSS2, MX1, MYBL2, MYC, MYL9, MYO1B, NAB2, NALF2, NCAM1, NCAPD2, NCAPD3, NCAPH2, NCK2, NCOA3, NDE1, NDUFV1, NEDD9, NEK6, NEMP1, NEU4,
NEURL1B, NFAT5, NFATC4, NFKBIE, NFYA, NGLY1, NIBAN2, NIP7, NME4, NOLC1, NOP2, NOP56, NQO1, NSG1, NT5E, NUP107, NUP210, NUSAP1, ODF2, OGDHL, OPLAH, OPRD1, ORC6, OSER1, OSGIN1,
P2RX7, P3H2, PABPC1, PACS1, PALS2, PANX2, PAPSS1, PAQR7, PAQR8, PARP9, PARVB, PCDHGC3, PCNA, PCSK6, PDE3A, PDE3B, PDGFA, PDK3, PDP2, PDXK, PER2, PEX6, PFKL, PHB2, PHC3,
PHF23, PHGDH, PHLDA1, PHLDA2, PHLDA3, PHTF2, PI15, PI4K2A, PIK3AP1, PIK3R3, PIM3, PIMREG, PINX1, PIWIL2, PLAT, PLCB4, PLEKHO2, PLK1, PLTP, PLXNB2, PNMA8A, PNPLA3, POFUT1, POFUT2, POLD1,
POLE, POLH, POLR1B, POLR2H, POLR3G, PPFIBP1, PPM1F, PPP1CA, PPP2R3B, PRDX1, PRELID1, PRIM1, PRIMA1, PRKCD, PRMT2, PRMT7, PRNP, PROC, PRPF19, PRPF38A, PRPS1L1, PRR11, PRR5, PRSS21, PRSS23,
PRXL2A, PSMB2, PSMB4, PTBP1, PTK7, PTPRU, PTRH2, PTTG1, PWP2, PYCARD, PYCR1, PYCR3, PYGB, QPRT, QTGAL, RAB15, RAB17, RAB1B, RACK1, RAD51AP1, RALB, RANBP1, RANBP10, RANGAP1, RARB,
RASA3, RASSF3, RBM10, RBM14-RBM4, RBM4, RBMS3, RCAN1, RCC2, REEP4, RGS1, RGS12, RHNO1, RHOD, RIPK4, RMI2, RNF125, RNF145, RNF168, RPE, RPL14, RPL39L, RPS6KB2, RRBP1, RRM2, RRP12,
RRP1B, RRP7A, RTL10, RUBCNL, S100A1, S100B, SACK1D, SAFB, SAMD4A, SAPCD2, SARDH, SCAF4, SCARF2, SCIN, SCRN1, SCUBE2, SELENBP1, SENP3, SEPTIN11, SEPTIN6, SERBP1, SERPINE2, SF3A2, SFPQ, SHC1,
SHCBP1, SHMT2, SHROOM1, SHROOM2, SIGMAR1, SINHCAF, SLC16A3, SLC19A1, SLC1A4, SLC1A5, SLC20A1, SLC22A17, SLC25A15, SLC25A6, SLC26A2, SLC27A3, SLC29A2, SLC2A10, SLC30A1, SLC43A3, SLC4A7, SLC5A3, SLC7A6, SLC7A8, SMAD3,
SMC5, SMIM29, SMOX, SMTN, SNAI1, SNRNP48, SNTB1, SNX10, SNX5, SORCS1, SOX8, SPAG1, SPAG5, SPARC, SPATA2, SPATA22, SPC24, SPDL1, SPON2, SPRED1, SPRED2, SPRTN, SPTBN2, SQLE, SQSTM1,
SRC, SRD5A3, SRFBP1, SRGAP2, SRPK1, SRPRA, SRRT, SRSF3, ST20-MTHFS, ST3GAL5, ST6GAL1, ST8SIA1, STAMBPL1, STING1, STK10, STK32B, STMN3, STXBP6, SYNGR1, SYNM, SYNPO, TACC3, TBC1D2B, TBC1D4, TBCD,
TBL3, TBX18, TC2N, TCF19, TCOF1, TDRD10, TEDC2, TELO2, TESK2, TEX15, TFAP4, TGFA, TGFBR1, TGIF2, TGM2, THEM4, TICRR, TIMELESS, TIMP3, TLX3, TMCC2, TMEM109, TMEM121, TMEM164, TMEM229B,
TMEM255A, TMEM39B, TMEM63C, TMEM97, TMPRSS4, TMTC1, TMX4, TNFRSF21, TOP2A, TOP3A, TRAF3IP2, TRAF4, TRAP1, TRIB1, TRIM27, TRIOBP, TRMT112, TRMT2A, TRMU, TRO, TRPC4AP, TRPV2, TSPAN14, TSPAN7, TSPYL2,
TSPYL5, TTC19, TTLL12, TTLL4, TUBB, TUFT1, TYMS, TYR, U2AF1, UBALD2, UBE2C, UBE2S, UBE2T, UCK2, UFD1, UHRF1, ULK2, UNC93B1, URB2, USP51, USP53, UTP4, VNN2, WBP11, WDR26,
WDR3, WDR46, WDR91, WEE1, WIPF1, WLS, WRN, WWC1, WWC3, WWTR1, XPC, XPNPEP3, XPO5, XTBD1, YARS2, YBEY, YBX3, ZC3H3, ZCCHC24, ZCCHC3, ZDBF2, ZFP36L1, ZMAT3, ZMYM3, ZNF331,
ZNF346, ZNF354C, ZNF362, ZNF367, ZNF503, ZNF532, ZNF595, ZNF618, ZNF689, ZNF703, ZNF714, ZNF827

Study: GSE213588
